Organism: Homo sapiens
Source: Enrichr library LINCS L1000 Chem Pert
Set type: genes differentially expressed after treatment with a drug or compound
Resource: https://clue.io/

Up-regulated or higher (163):
PLP1, ADAM11, CBX4, CLDN7, CASP10, ZPBP, GSK3A, UBQLN2, ZNF839, INHBE, ATP2B2, API5, ZBTB3, FAM149B1, ADH5, MPP3, GPR107, DSG2, SLC3A2, ATP1A1, ANKRA2, AMDHD2, HCK, COIL, EMC7,
ADCYAP1, DMP1, SPACA9, UTP14A, FFAR2, PLCE1, CAT, NR2F6, PKP3, CDKN2A, ZNHIT2, SLC25A13, SMC1A, ALDOA, HNF4G, AQP1, CCKAR, FBXL12, ADAMTS8, AP2S1, GPC1, RFPL2, ZNF93, CASP1, CD6,
ATN1, RARB, ATP2B1, ADCY2, MTCL1, CCKBR, CCL17, FAM32A, PMPCA, ADAM17, PLXDC1, PMP22, PNLIPRP2, ZP2, AASS, ZNRF4, HS3ST3A1, CEP76, OR10J1, DLEC1, KDM4A, CFH, CPM, IL1R1, HOMER2,
CPEB3, EDA, GOLGA2, CHD8, SH3BP5, DRD2, ST3GAL6, EPHB2, SLC27A3, FAM131B, ATP5F1D, HUS1, ZRSR2, CLEC1B, CA5BP1, REEP5, HSPG2, CYSLTR2, GRIN1, ZNF232, ANGPTL2, KAT8, RABL6, JPT2, EPS8,
ABCF2, ALX3, CRBN, COG2, PHKB, LAP3, UBE2C, REG1CP, FOXC2, CCL25, AAMDC, PTPRF, PLEKHH3, NRTN, POLR1HASP, ITGB3, DPF2, CD44, TAFAZZIN, ZSCAN12, PLPBP, SDHAF1, PLS3, C5, PAX4,
ALDH9A1, KCNMA1, CARMIL1, NPBWR2, ACSBG1, ALOX5AP, DICER1, LRP3, ZNF783, AURKA, HLA-DRA, PPP1R14B, CORO1A, DDX28, TERF2IP, CPLX2, FHL2, CAMLG, CCR9, CDC14B, COL10A1, TMEM97, BRCA2, CASP6, SMYD3,
DERA, ZNF84, TLCD3A, KNL1, MVB12B, RFX1, ASRGL1, ZNF329, AKR1B1, PSMA2, DDX31, COPZ1, MNAT1

Down-regulated or lower (32):
AAGAB, ACTL7A, ARPP19, ASB1, BUB1, CASP10, CD320, CDK2, CHD3, CHL1, COPB2, CPOX, CYB5R4, DAXX, DNAJC9, DSP, ELK4, ETNK1, FEZ2, GAP43, GFI1B, GMNN, HK3, HPRT1, HS3ST1,
HYOU1, NTRK2, PAK6, SMNDC1, STAT5B, ZNF821, ZNF83

Gene set: CPC006 CL34 6H-bjm-ctd2-9-10.0
